# 9hr chloramphenicol

Organism: Rattus norvegicus
Source: Enrichr library TG GATES 2020
Set type: genes differentially expressed in rat or human cells and tissues after a compound
Resource: https://toxico.nibiohn.go.jp/english/

Genes (148):
- Aacs (acetoacetyl-CoA synthetase)
- Abca8a (ATP-binding cassette, subfamily A (ABC1), member 8a)
- Abcb1a (ATP binding cassette subfamily B member 1A)
- Abhd15 (abhydrolase domain containing 15)
- Acaca (acetyl-CoA carboxylase alpha)
- Acacb (acetyl-CoA carboxylase beta)
- Acat2 (acetyl-CoA acetyltransferase 2)
- Acly (ATP citrate lyase)
- Acot2 (acyl-CoA thioesterase 2)
- Acot3 (acyl-CoA thioesterase 3)
- Acot4 (acyl-CoA thioesterase 4)
- Acss2 (acyl-CoA synthetase short-chain family member 2)
- Akr1b15 (aldo-keto reductase family 1 member B15)
- Alas1 (5'-aminolevulinate synthase 1)
- Por (cytochrome p450 oxidoreductase)
- Arrdc3 (arrestin domain containing 3)
- Asns (asparagine synthetase (glutamine-hydrolyzing))
- Bud23 (BUD23, rRNA methyltransferase and ribosome maturation factor)
- Ccdc66 (coiled-coil domain containing 66)
- Ccdc86 (coiled-coil domain containing 86)
- Cd1d1 (CD1d1 molecule)
- Cers6 (ceramide synthase 6)
- Cgrrf1 (cell growth regulator with ring finger domain 1)
- Clock (clock circadian regulator)
- Cotl1 (coactosin-like F-actin binding protein 1)
- Cpb1 (carboxypeptidase B1)
- Cpt2 (carnitine palmitoyltransferase 2)
- Creld2 (CRELD disulfide isomerase 2)
- Csad (cysteine sulfinic acid decarboxylase)
- Cwc25 (CWC25 spliceosome associated protein)
- Cyfip2 (cytoplasmic FMR1 interacting protein 2)
- Cyp3a23-3a1 (cytochrome P450, family 3, subfamily a, polypeptide 23-polypeptide 1)
- Cyp51 (cytochrome P450, family 51)
- Dcaf11 (DDB1 and CUL4 associated factor 11)
- Def8 (differentially expressed in FDCP 8 homolog)
- Dhcr7 (7-dehydrocholesterol reductase)
- Dio1 (iodothyronine deiodinase 1)
- E2f1 (E2F transcription factor 1)
- Eci1 (enoyl-CoA delta isomerase 1)
- Elovl5 (ELOVL fatty acid elongase 5)
- Elovl6 (ELOVL fatty acid elongase 6)
- Enc1 (ectodermal-neural cortex 1)
- Enpp1 (ectonucleotide pyrophosphatase/phosphodiesterase 1)
- Erg28 (ergosterol biosynthesis 28 homolog)
- Ero1b (endoplasmic reticulum oxidoreductase 1 beta)
- Fabp2 (fatty acid binding protein 2)
- Fabp5 (fatty acid binding protein 5)
- Fads1 (fatty acid desaturase 1)
- Fads2 (fatty acid desaturase 2)
- Fam13a (family with sequence similarity 13, member A)
- Fasn (fatty acid synthase)
- Fdft1 (farnesyl diphosphate farnesyl transferase 1)
- Fdps (farnesyl diphosphate synthase)
- Fitm2 (fat storage-inducing transmembrane protein 2)
- Gadd45b (growth arrest and DNA-damage-inducible, beta)
- Gar1 (GAR1 ribonucleoprotein)
- Gbp2 (guanylate binding protein 2)
- Gbp7 (guanylate binding protein 7)
- Gck (glucokinase)
- Gfra1 (GDNF family receptor alpha 1)
- Gtpbp4 (GTP binding protein 4)
- H6pd (hexose-6-phosphate dehydrogenase (glucose 1-dehydrogenase))
- Hamp (hepcidin antimicrobial peptide)
- Hes6 (hes family bHLH transcription factor 6)
- Hmgcs1 (3-hydroxy-3-methylglutaryl-CoA synthase 1)
- Hmgn2 (high mobility group nucleosomal binding domain 2)
- Hspa13 (heat shock protein family A (Hsp70) member 13)
- Htatip2 (HIV-1 Tat interactive protein 2)
- Hyou1 (hypoxia up-regulated 1)
- Iars1 (isoleucyl-tRNA synthetase 1)
- Ifit1 (interferon-induced protein with tetratricopeptide repeats 1)
- Igfbp2 (insulin-like growth factor binding protein 2)
- Insig1 (insulin induced gene 1)
- Insig2 (insulin induced gene 2)
- Ip6k2 (inositol hexakisphosphate kinase 2)
- Irs3 (insulin receptor substrate 3)
- Knstrn (kinetochore-localized astrin/SPAG5 binding protein)
- Krt10 (keratin 10)
- Krt79 (keratin 79)
- Limk2 (LIM domain kinase 2)
- LOC100912041 (uncharacterized LOC100912041)
- Lrp1 (LDL receptor related protein 1)
- Lrp5 (LDL receptor related protein 5)
- Maged1 (MAGE family member D1)
- Mdm2 (MDM2 proto-oncogene)
- Mgam (maltase-glucoamylase)
- Mia3 (MIA SH3 domain ER export factor 3)
- Mpeg1 (macrophage expressed 1)
- Mrpl47 (mitochondrial ribosomal protein L47)
- Nampt (nicotinamide phosphoribosyltransferase)
- Nceh1 (neutral cholesterol ester hydrolase 1)
- Ndufaf4 (NADH:ubiquinone oxidoreductase complex assembly factor 4)
- Nifk (nucleolar protein interacting with the FHA domain of MKI67)
- Noct (nocturnin)
- Nsdhl (NAD(P) dependent 3-beta-hydroxysteroid dehydrogenase NSDHL)
- Nupr1 (nuclear protein 1, transcriptional regulator)
- Pcsk9 (proprotein convertase subtilisin/kexin type 9)
- Pdia4 (protein disulfide isomerase family A, member 4)
- Pdk1 (pyruvate dehydrogenase kinase 1)
- Pdp2 (pyruvate dehydrogenase phosphatase catalytic subunit 2)
- Phlda3 (pleckstrin homology-like domain, family A, member 3)
- Pklr (pyruvate kinase L/R)
- Pla2g12a (phospholipase A2, group XIIA)
- Plau (plasminogen activator, urokinase)
- Plxna2 (plexin A2)
- Pmvk (phosphomevalonate kinase)
- Pno1 (partner of NOB1 homolog)
- Pnpla3 (patatin like domain 3, 1-acylglycerol-3-phosphate O-acyltransferase)
- Ppm1k (protein phosphatase, Mg2+/Mn2+ dependent, 1K)
- Ppp1r10 (protein phosphatase 1, regulatory subunit 10)
- Prcp (prolylcarboxypeptidase)
- Psat1 (phosphoserine aminotransferase 1)
- Psmb10 (proteasome 20S subunit beta 10)
- Psmb8 (proteasome 20S subunit beta 8)
- Ptprd (protein tyrosine phosphatase, receptor type, D)
- Ptprf (protein tyrosine phosphatase, receptor type, F)
- Raf1 (Raf-1 proto-oncogene, serine/threonine kinase)
- Rarb (retinoic acid receptor, beta)
- Rell1 (RELT-like 1)
- Rnf141 (ring finger protein 141)
- Serpine2 (serpin family E member 2)
- Sh2d4a (SH2 domain containing 4A)
- Slc1a4 (solute carrier family 1 member 4)
- Slc22a5 (solute carrier family 22 member 5)
- Slc25a25 (solute carrier family 25 member 25)
- Slc27a5 (solute carrier family 27 member 5)
- Slc35e3 (solute carrier family 35, member E3)
- Slc39a4 (solute carrier family 39 member 4)
- Slc3a2 (solute carrier family 3 member 2)
- Sqle (squalene epoxidase)
- Srxn1 (sulfiredoxin 1)
- Ssr3 (signal sequence receptor subunit 3)
- Stard13 (StAR-related lipid transfer domain containing 13)
- Sult2a2 (sulfotransferase family 2A, dehydroepiandrosterone (DHEA)-preferring, member 2)
- Thrsp (thyroid hormone responsive)
- Thumpd1 (THUMP domain 1 NAT10 acetyltransferase adaptor)
- Timm8a1 (translocase of inner mitochondrial membrane 8A1)
- Tm7sf2 (transmembrane 7 superfamily member 2)
- Tom1l2 (target of myb1 like 2 membrane trafficking protein)
- Trib3 (tribbles pseudokinase 3)
- Trmt61a (tRNA methyltransferase 61A)
- Tsku (tsukushi, small leucine rich proteoglycan)
- Txnrd1 (thioredoxin reductase 1)
- Veph1 (ventricular zone expressed PH domain-containing 1)
- Vps13b (vacuolar protein sorting 13 homolog B)
- Yars1 (tyrosyl-tRNA synthetase 1)
- Zfand2a (zinc finger AN1-type containing 2A)
- Zfp612 (zinc finger protein 612)
